# CPC006 PC3 24H-pp-30-11.1

Organism: Homo sapiens
Source: Enrichr library LINCS L1000 Chem Pert
Set type: genes differentially expressed after treatment with a drug or compound
Resource: https://clue.io/

Up-regulated or higher (26):
ABCF2 ACSF2 ARHGAP25 ATG12 ATP2C1 BHLHE40 BTF3P11 CA4 COL4A3 COX7A2 CUL4B DECR2 FAM120A FASTKD2 GJD2 GTPBP8 HDAC6 HNRNPH2 HSPA1L IFNGR1 JAG2 LHX1 POP4 RELB RSU1
SLC25A46

Down-regulated or lower (12):
ADH5 AIF1 ATP2B2 DLEC1 DMP1 GDF10 GRN HADHB KCNJ12 NCK2 PTPRC SCRN1
